Gene set: GSE216757 0 V 1 DECITABINE HUMAN
Species: Homo sapiens
Database: Enrichr library RummaGEO DrugPerturbations 2025
Study: GSE216757
Set type: genes differentially expressed after treatment with a drug or compound
Resource: https://rummageo.com/

Up-regulated or higher (465):
ABCA7, ABCC2, ABCD1, ABHD12, ABHD15, ACACB, ACD, ACER2, ACOT13, ACP5, ACTL8, ADNP, AK9, AKAP6, AKR1B10, AKR7A2, ANGPTL7, ANKRD30B, ANKRD34A, ANKS1A, AP1G2, APOBEC3C, APOBEC3H, APOL1, AQP11,
AQP3, AQP8, ARHGAP24, ARHGAP27, ARHGEF28, ARHGEF3, ARL6IP5, ARMH1, ARPC1B, ART5, ASAH1, ASF1A, ATF7IP, ATG13, B3GAT3, BCAP31, BCL2L11, BFSP1, BTG2, C11orf71, C19orf33, C4A, C4orf33, CABYR, CACNG7,
CALHM3, CAPRIN2, CASP12, CASP6, CAVIN2, CCDC121, CCDC69, CCL13, CCL28, CCNG1, CCNG2, CCNO, CD46, CD63, CD8A, CDK19, CDK5, CDK5RAP2, CDKN2A, CDO1, CDPF1, CEP44, CES2, CFAP20DC, CHI3L1,
CHIC1, CHMP1B, CLCN3, CLCN4, CLEC4E, CLN5, CLSTN3, CNTRL, COL9A2, CORO6, CPEB1, CRBN, CREBRF, CST4, CTAG1B, CTAG2, CTSD, CTSL, CXCR6, CYB5R1, CYP11A1, CYSRT1, DAZL, DCAF4L2, DDB2,
DDR1, DEGS2, DHRS7, DNAAF19, DNAJC22, DNASE2, DOCK3, DOK2, DPEP3, DTNA, DUSP19, DUSP4, DYNC2LI1, EDA2R, EDEM2, EFHC1, EFR3B, EGF, ELL3, EN2, EOMES, EPHB3, EPHX1, EPN3, ERCC5,
EVI2B, EXD2, EXOC3L1, EXPH5, FAH, FAM131A, FAM13C, FAM20A, FAM50B, FAM9C, FAXDC2, FBLN1, FBXO2, FBXO32, FBXW7, FDXR, FER1L6, FHAD1, FLYWCH1, FMN2, FMO1, FOXH1, FOXS1, FRAT1, FSBP,
FUCA2, FYB1, FZD4, GAB2, GALM, GASK1B, GBA1, GCNT3, GDE1, GDF15, GJB1, GLB1, GLMP, GNB5, GNG2, GNPTG, GNS, GPAT3, GPD1L, GPNMB, GPR153, GPR87, GPRC5A, GYPB, H2AC11,
H2AC25, H2AC4, H2BC4, H2BC5, H4C15, HACD4, HERC5, HES2, HEXB, HGSNAT, HHIPL2, HIBCH, HMGN5, HSD17B11, HSPA4L, HTR2B, HVCN1, HYAL2, IER5L, IFI44, IFI44L, IFI6, IFITM1, IFITM3, IL13RA1,
IL17RD, INTS3, IP6K2, IQCN, ISCU, ISG15, ITM2B, ITPRID2, IZUMO4, KBTBD3, KCNE3, KCNE4, KCNS1, KIAA0319L, KIAA0513, KICS2, KIF3C, KIF5C, KLHL21, KLHL24, KLLN, KRT23, LAMA4, LGALS3BP, LGALS7B,
LGALS9, LRATD1, LRRK2, LRRTM2, LY6D, LY6E, LY96, LYNX1-SLURP2, LYPD3, MAEA, MAGEA4, MAGEA9B, MAGEB2, MAGEC1, MAN1C1, MAP2K5, MAP2K6, MAP3K4, MARCHF2, MARF1, MBNL2, MBOAT4, MDM2, MEGF9, MEIOSIN,
METTL8, METTL9, MEX3B, MIEF2, MINDY1, MMP11, MMP13, MRPL49, MTUS2, MUC15, MYO18B, MYOC, MZF1, NAA11, NADSYN1, NAGS, NATD1, NDRG3, NDUFB4, NECTIN4, NOL3, NPB, NPC2, NPEPPS, NQO1,
NUDT7, NUMA1, NXT2, NYNRIN, OAF, OARD1, OCIAD2, OGDHL, OMG, OPRK1, ORAI3, P2RX6, PAFAH1B3, PAGE2, PAGE2B, PAPLN, PAQR3, PBXIP1, PCARE, PCDH18, PCDHGA3, PCDHGA4, PCDHGC5, PCK1, PCYOX1,
PDCD2L, PECAM1, PERP, PHLDA3, PIF1, PIK3R3, PIP4P2, PIP5KL1, PLA2G15, PLA2G4C, PLCD3, PLCD4, PLEKHO1, PLPP1, PLXNB2, PNMA5, PNPLA7, PODXL2, PPM1D, PROCR, PRSS35, PRXL2A, PSG8, PSG9, PTCH1,
PTCHD4, PTH2R, PTPRU, PYHIN1, QPRT, RAC2, RCBTB2, RCOR2, RETREG2, RETREG3, REXO2, RGS1, RGS8, RHOF, RNF112, RNF122, RNF38, RNF44, ROBO3, ROBO4, RORB, RPL3L, RPS6KA1, RRAGB, RRM2B,
RSPH14, RSPH3, RTN2, RUMY1, SAMHD1, SARAF, SBK3, SCD5, SDC1, SELENON, SELPLG, SEMA5B, SERPINB5, SERPIND1, SESN1, SFTPA2, SFXN5, SH2D3C, SH3BP2, SHC4, SHPK, SIX1, SLC12A8, SLC16A4, SLC22A23,
SLC2A11, SLC33A2, SLC35D2, SLC38A9, SLC49A4, SLC5A12, SLC66A1, SLC6A2, SLC6A8, SLC9A1, SMPD1, SNAPC3, SNRPN, SOSTDC1, SOX4, SPAG8, SPANXA2, SPANXD, SPATA18, SPG11, SRGAP2, SSX1, SSX2, STAB1, STAMBPL1,
STATH, STK4, STN1, STOM, STON1, STRADB, STRIP2, SUGCT, SYNM, SYT5, SYTL1, TACC2, TCHH, TEX13C, TEX2, TIMP1, TK2, TLR10, TM4SF19, TM7SF3, TMCC2, TMEM143, TMEM144, TMEM26, TMEM59,
TMEM91, TNFRSF10C, TNS4, TOB1, TP53BP1, TP53I3, TP53INP1, TPGS2, TRAM1L1, TRIL, TRIM22, TRIM55, TSPAN1, TSPAN10, TSPAN11, TSPAN6, TSPYL6, TXLNB, TYROBP, TYRP1, UBC, VAMP8, VPS41, VSIG10L, VWCE,
VWDE, XAGE1A, XKRX, XPC, YPEL3, YPEL4, ZFAT, ZFP30, ZFP90, ZMYND8, ZNF233, ZNF248, ZNF285, ZNF610, ZNF860

Down-regulated or lower (379):
ABCE1, ABHD13, ACBD3, ACOT9, ADAMTS2, AK6, AK8, AKR1B10, APBA3, APPL2, ARCN1, ARF4, ARHGDIA, ARHGEF1, ARHGEF10, ARL13B, ARL8A, ARPC5, ASMTL, ATF3, ATL2, B4GALT2, B4GALT5, BAG5, BAHCC1,
BAZ1A, BIRC2, BLMH, BZW1, C11orf58, C12orf75, C6orf47, CALM2, CAMKK2, CANX, CCDC43, CCDC59, CCDC86, CCL2, CCNI, CCNL1, CCSER2, CCT5, CD44, CDC27, CDC42EP1, CDC42EP5, CEBPD, CEP170B, CH25H,
CHD1L, CLIP1, COG3, COMMD2, COPG1, CSKMT, CXCL1, CXCL10, CXCL2, CXCL3, CXCL6, CYCS, CYP3A7-CYP3A51P, CYP7B1, DAZAP1, DCAF13, DCP1A, DCUN1D5, DDX1, DDX18, DDX47, DDX56, DENND4B, DIPK2B, DIS3,
DKC1, DNAJC5, DNTTIP2, DPEP3, DPH2, DUS1L, E2F4, ECPAS, EDF1, EDRF1, EIF1, EIF2S1, EIF3B, EIF3J, EIF4A1, EIF4E2, EIF4G2, ELAVL1, ELF4, ELOA, EMC6, ERP44, ESF1, FAR1, FASTKD5,
FAU, FIZ1, FMNL3, FNBP4, FOSL1, FSAF1, FUS, G3BP1, GCH1, GDNF, GNA11, GNB2, GNL3, GOSR1, GPX2, GRM8, GRPEL1, GTF2H3, GTPBP4, GTPBP6, H3-3B, HDGF, HDX, HECW2, HIRA,
HNRNPA1, HNRNPA3, HNRNPAB, HNRNPDL, HNRNPH1, HNRNPH3, HNRNPK, HSP90AB1, ICAM3, IER3IP1, IFRD2, IL1B, IL32, ILK, INO80, INSIG1, INTS6, ISG20L2, ISY1-RAB43, KCMF1, KCTD9, KDELR2, KHDC4, KLC1, KLHDC3,
KLHL20, KRCC1, KRT10, LETM1, LRRC59, LSM12, LSM14A, LSM6, LUC7L2, LYAR, MAGOHB, MAP3K8, MCPH1, MCRIP1, MED8, MEOX2, MFSD2A, MLXIPL, MOB4, MORF4L1, MORF4L2, MRPL32, MSANTD3, MSTO1, MTA1,
MTHFD1L, MYNN, NAA15, NAALADL2, NANP, NCOA5, NFKB1, NFKB2, NFKBIA, NFKBIZ, NGDN, NGF, NIFK, NIP7, NOCT, NOL10, NOL11, NOL7, NOLC1, NOP16, NOP58, NPAS2, NR3C1, NR4A3, NSUN2,
NUDCD1, NUP153, NUP58, NXT1, OTUD4, OXSR1, PANX1, PATL1, PER2, PHETA2, PLGRKT, PNN, PNRC2, POLR2C, POLR3D, PPA1, PPIL4, PPP1R15B, PPP1R8, PPP2CA, PPP2CB, PPP3CC, PPRC1, PRELID3B, PRPF38A,
PSMD12, PSMD7, PTBP1, PTGS2, PTP4A2, PTPN2, PTX3, PUM3, PUS1, PUS7, PYDC1, R3HDM4, RAB2A, RABGGTB, RALGPS2, RAN, RAP2C, RASA2, RB1, RBBP6, RBM14-RBM4, RBM28, RBM3, RBM42, RCOR1,
RELB, RGS3, RIOK2, RIPK2, RNASE1, RNASEH2A, RNF138, RNPS1, ROCK2, RPL15, RPL27, RPL29, RPLP0, RPS17, RPS2, RPS27A, RPS5, RRP15, RRP1B, RRP7A, RRP9, RRS1, RTL3, RWDD4, SAR1A,
SBNO2, SCMH1, SCML1, SCML2, SCYL1, SDC4, SEC13, SEC24D, SEC61B, SENP1, SENP7, SERPINB8, SERPINE2, SF3B4, SLC11A2, SLC16A3, SLC25A22, SLC25A28, SLC25A32, SLC25A37, SLC35B3, SLC39A14, SLC8A3, SNRPA1, SNRPB2,
SNRPD2, SNX4, SOD2, SPCS2, SPPL2A, SRP19, SRP54, SRP68, SRSF1, SRSF2, SRSF7, STRN4, STX2, STX5, SURF4, SWAP70, SYDE1, SYNCRIP, TAF1D, TASOR2, TEAD3, TFG, THAP12, TIAL1, TIFA,
TIPRL, TMEM168, TMEM39A, TMF1, TNFAIP2, TNFAIP3, TNFAIP6, TNFAIP8, TNFAIP8L2-SCNM1, TNIP1, TNNC1, TOMM20, TOMM40, TOMM70, TRA2B, TRAF3, TRAM1, TRIM56, TSR3, TSSC4, TUBA1C, TULP3, U2AF1, UBA2, UBE2D3,
UBE2N, UBE2V2, UBP1, UQCC4, URGCP, USP14, USP21, USP32, USP42, UTP6, VCAM1, VCP, WAC, WDR4, WDR5, WDR89, XBP1, XPO5, ZBTB11, ZC3H12A, ZC3H12C, ZCCHC8, ZEB2, ZNF146, ZNF343,
ZNF410, ZNF496, ZNF614, ZNF830
